# BRD-K50168500_canertinib_HCC515_24_h_3.33_um

Organism: Homo sapiens
Source: Harmonizome dataset LINCS L1000 CMAP Signatures of Differentially Expressed Genes for Small Molecules
Set type: small molecule perturbation
Association: gene-small molecule associations by differential expression of gene following small molecule perturbation
Measurement: gene expression by L1000 assay

Increased expression (92):
- 1060P11.3
- ABHD4 (abhydrolase domain containing 4, N-acyl phospholipase B)
- AKR1B10 (aldo-keto reductase family 1 member B10)
- AKR1C1 (aldo-keto reductase family 1 member C1)
- AKR1C2 (aldo-keto reductase family 1 member C2)
- AKR1C3 (aldo-keto reductase family 1 member C3)
- ALDH1A1 (aldehyde dehydrogenase 1 family member A1)
- ALDH3A1 (aldehyde dehydrogenase 3 family member A1)
- ANPEP (alanyl aminopeptidase, membrane)
- ANXA4 (annexin A4)
- APOC1 (apolipoprotein C1)
- ARID5B (AT-rich interaction domain 5B)
- BID (BH3 interacting domain death agonist)
- C1orf115 (chromosome 1 open reading frame 115)
- C3 (complement C3)
- CAPN1 (calpain 1)
- CAST (calpastatin)
- CAT (catalase)
- CD93 (CD93 molecule)
- CEBPD (CCAAT enhancer binding protein delta)
- CFB (complement factor B)
- CFD (complement factor D)
- CHMP6 (charged multivesicular body protein 6)
- CP (ceruloplasmin)
- CYB5A (cytochrome b5 type A)
- CYFIP1 (cytoplasmic FMR1 interacting protein 1)
- CYP4B1 (cytochrome P450 family 4 subfamily B member 1)
- DDX3Y (DEAD-box helicase 3 Y-linked)
- DEFB1 (defensin beta 1)
- DEPP1 (DEPP autophagy regulator 1)
- DHCR24 (24-dehydrocholesterol reductase)
- DIO1 (iodothyronine deiodinase 1)
- EIF1AY (eukaryotic translation initiation factor 1A Y-linked)
- EIF4B (eukaryotic translation initiation factor 4B)
- EPHX1 (epoxide hydrolase 1)
- FGA (fibrinogen alpha chain)
- FGB (fibrinogen beta chain)
- FGFR2 (fibroblast growth factor receptor 2)
- FGG (fibrinogen gamma chain)
- FMO3 (flavin containing dimethylaniline monoxygenase 3)
- FOXO3 (forkhead box O3)
- FXR1 (FMR1 autosomal homolog 1)
- GLUL (glutamate-ammonia ligase)
- GSTA1 (glutathione S-transferase alpha 1)
- H2AC6 (H2A clustered histone 6)
- H2BC5 (H2B clustered histone 5)
- HEY1 (hes related family bHLH transcription factor with YRPW motif 1)
- HMGCS1 (3-hydroxy-3-methylglutaryl-CoA synthase 1)
- HMOX1 (heme oxygenase 1)
- IL6R (interleukin 6 receptor)
- INHBB (inhibin subunit beta B)
- INSR (insulin receptor)
- IRF9 (interferon regulatory factor 9)
- KLHL24 (kelch like family member 24)
- KRT5 (keratin 5)
- LIMK2 (LIM domain kinase 2)
- MAGEA3 (MAGE family member A3)
- MAGEA6 (MAGE family member A6)
- MME (membrane metalloendopeptidase)
- MSMB (microseminoprotein beta)
- MUC1 (mucin 1, cell surface associated)
- NAT1 (N-acetyltransferase 1)
- NCF4 (neutrophil cytosolic factor 4)
- NR3C1 (nuclear receptor subfamily 3 group C member 1)
- NUPR1 (nuclear protein 1, transcriptional regulator)
- PIR (pirin)
- PLEK (pleckstrin)
- PLVAP (plasmalemma vesicle associated protein)
- PYCARD (PYD and CARD domain containing)
- RARRES1 (retinoic acid receptor responder 1)
- RGS1 (regulator of G protein signaling 1)
- RPL31 (ribosomal protein L31)
- RPS4Y1 (ribosomal protein S4 Y-linked 1)
- RRAGD (Ras related GTP binding D)
- SCGB2A2 (secretoglobin family 2A member 2)
- SEL1L3 (SEL1L family member 3)
- SPOCK2 (SPARC (osteonectin), cwcv and kazal like domains proteoglycan 2)
- SPON2 (spondin 2)
- SPP1 (secreted phosphoprotein 1)
- SQLE (squalene epoxidase)
- SULT1A1 (sulfotransferase family 1A member 1)
- SYBU (syntabulin)
- TM7SF2 (transmembrane 7 superfamily member 2)
- TOM1L1 (target of myb1 like 1 membrane trafficking protein)
- TPP1 (tripeptidyl peptidase 1)
- UCP2 (uncoupling protein 2)
- VAT1 (vesicle amine transport 1)
- VTCN1 (V-set domain containing T cell activation inhibitor 1)
- WIPI1 (WD repeat domain, phosphoinositide interacting 1)
- XBP1 (X-box binding protein 1)
- ZNF91 (zinc finger protein 91)
- ZSCAN31 (zinc finger and SCAN domain containing 31)

Decreased expression (72):
ALDH1A2, ALDH1A3, AMD1, ANP32E, AREG, ARL4C, AURKB, AXL, CAVIN1, CCND1, CDA, CEACAM7, CKB, COL1A1, CTNNAL1, CYCS, CYTH1, DKK1, DPYSL2, DUSP4, DUSP6, EFEMP1, EFHD2, EGFR, EGR3,
EPHB2, EREG, ETV1, F3, FLRT2, FN1, FOSL1, G0S2, GAL, GLIPR1, GPRC5A, HEPH, IER3, IL13RA2, JUN, KIF14, LIF, LPAR1, LUM, MALL, MCM10, MEX3D, MGLL, PDGFRA, PFKP,
PHLDA2, PLA2G2A, PLAT, PMEPA1, PNMA2, POSTN, PRKACB, PRSS3, RGS4, RRM2, SATB2, SERPINE2, SFRP1, SPRY2, SPRY4, TGM2, TMEM158, TNC, TSPAN8, TUBB6, USP6NL, XIST
